# MGS1108 Murine C2C12 myoblast SFMBT1 KO v WT GSE24346

Organism: Mus musculus
Source: Enrichr library SysMyo Muscle Gene Sets
Set type: genes differentially expressed in disease samples or models against controls
Resource: http://sys-myo.rhcloud.com/

Down-regulated or lower (155):
1810030O07Rik, Acap2, Acsl4, Actg2, Afap1, Ago1, Aida, Aif1l, Aifm1, Angpt1, Ap2b1, Arhgap18, Arhgap22, Asb5, Ash1l, Atg12, Atp1a1, BC005537, Bmi1, Bnip2, Bnip3l, Cald1, Cavin1, Cavin2, Cbr2,
Ccne1, Ccng2, Ccp110, Cd2ap, Cdkn2d, Cebpzos, Chordc1, Chst14, Ciao1, Ckap4, Clic4, Csnk2a1, Cx3cl1, Cxcl1, Cxcl5, Cxcr4, Dcaf7, Ddah1, Dnajc21, Dpp9, Dpy19l1, Dr1, E2f8, Eea1, Egr1,
Ei24, Elovl6, Eno3, Epha2, Eps8, Eva1b, Fads2, Fbxl14, Fbxo32, Filip1l, Fmr1, Gas1, Gdpd1, Gfod1, Glrx, Grem1, Gsk3b, Hdlbp, Hnrnpc, Hspa4l, Id2, Ifitm1, Igfbp5, Il33, Isg20l2,
Itga6, Jag2, Jph2, Kbtbd11, Khsrp, Klf5, Lamc1, Larp4, Lasp1, Lbh, Lpin1, Lrch1, Lrrc17, Macroh2a1, Magt1, Manea, Map3k3, Max, Mcfd2, Met, Mmp14, Myl9, Myo10, Nab2, Nap1l1,
Ncapg, Ndc1, Ndrg4, Nedd9, Nefl, Net1, Neurl1b, Nfkbiz, Nptx1, Nr2c2, Nr4a2, Nuf2, Olfm1, Pdcd4, Pdgfrb, Pdpr, Pnrc1, Prkar2a, Ptpn21, Tns1, Rab12, Rcc2, Rhoq, Ripk3, Rock1,
Sap30, Sass6, Scd1, Sema5a, Sfmbt1, Slc16a1, Smarca5, Snd1, Sorcs2, Spop, Spty2d1, Srsf4, St3gal1, Stk24, Sytl2, Tagln, Tapbp, Tcf20, Tcf3, Tfdp1, Thbs2, Tmed10, Tmem123, Tmem65, Txnrd1,
Ube2j1, Wipf1, Zcchc24, Zdhhc20, Zfand6

Study: GSE24346
